CPC003 HCC515 24H-sb 415286-10.0
Homo sapiens, Enrichr library LINCS L1000 Chem Pert

Set type: genes differentially expressed after treatment with a drug or compound
Resource: https://clue.io/

Up-regulated or higher (37):
CRTAP, XK, ATP1B1, NALF2, ATP6V1C1, NPAS2, ARHGAP19, CD8B, MDN1, XBP1, MAP4K5, USP22, ZWINT, KERA, P2RY2, CYLD, IL12A, YME1L1, AURKA, ATP6V0E1, ZXDC, EI24, HYAL4, ETV5, NRF1,
CYBB, IL13RA1, ZWILCH, INO80B, ZXDB, INTS9, PNOC, GGCX, ATP5PO, TAPBPL, APOBEC3G, ITGA10

Down-regulated or lower (36):
PTK2B, CACNA1I, BCAT1, ASCL1, NFX1, DNAH17, CACNB1, CASP10, ATP5MJ, ADD3, B3GNT3, CD44, DHRS2, GNG5, ZNF821, AMBN, BRD3OS, SHB, HLA-DRA, PRB1, HHEX, PTGDR2, ARHGEF6, CDK16, ATG3,
ATF7IP, CALU, STAT5B, ADAMTS7, NOX4, ZNF83, GOLGB1, EMX1, ARID4B, BRAP, CSGALNACT2
